Clobetasol
Homo sapiens, Enrichr library LINCS L1000 Chem Pert Consensus Sigs

Set type: genes differentially expressed after treatment with a drug or compound
Resource: https://maayanlab.cloud/sigcom-lincs/#/Download

Up-regulated or higher (247):
ABCC5, ABLIM1, ABLIM3, ACSL1, ADGRF5, ADH1B, ADH1C, ADM, AK4, AKAP1, AKAP12, ALCAM, ANXA3, APOLD1, AQP3, AQP9, AREG, ASB13, ASPN, ATAD2, ATP1A1, B3GNT2, BCL6, BIRC3, BMP4,
C3, C5AR1, CA2, CAPN1, CAVIN2, CCDC6, CD163, CD36, CD74, CD9, CD93, CDKN1A, CEBPB, CEBPD, CFD, CHEK2, CHST15, CILP, COBLL1, COG7, COQ8A, COX5B, CPD, CPM, CRIP1,
CRIP2, CRYBG1, CSF3R, CSTA, CTDSPL, CYB5A, CYP4B1, DCXR, DDIT4, DEPP1, DNAJB1, DPYD, DUSP1, EBP, ECI1, EFEMP1, EFNA1, EHF, ELK3, EMP2, EPB41L4B, F13A1, F3, FABP4, FADS3,
FAIM, FAM107A, FBLN1, FHL1, FKBP5, FOSB, FOSL2, FOXO1, FOXO3, FPR1, FSTL3, FXYD1, GADD45B, GLUL, GPX1, GSTA1, GSTT2, HBB, HCLS1, HILPDA, HIPK3, HSPB1, ID1, IDH2, IFNGR1,
IGFBP2, IGFBP6, IL1R1, IL6R, IL6ST, IL7R, IRAK3, IRS2, ITGB4, ITGB6, JADE2, KLF2, KLF6, KLF7, KLF9, LOX, LPCAT1, LPL, LTF, LYRM1, MAFB, MAOA, MB, MCL1, METRN,
MFAP5, MKNK2, MME, MMP19, MPZL2, MS4A4A, MSLN, MSR1, MT1E, MT1HL1, MT1M, MT1X, MTUS1, MUC1, MYO1B, MYO5C, NAMPT, NAT1, NDUFAB1, NEBL, NFIL3, NFKBIA, NMRK1, NNMT, NOL3,
OSBPL11, OSMR, P4HA2, PCTP, PDK4, PDLIM1, PDZD2, PER1, PFKFB3, PGC, PIK3R1, PLPBP, PPL, PPP1R3C, PRKAG2, PRKCD, PROS1, PRR15L, PSCA, RASSF2, RASSF4, RETREG1, RGCC, RGS1, RGS2,
RHOB, RMI1, RPS6KA2, S100A8, S100A9, SAT1, SCARB2, SCGB1A1, SCNN1A, SDC1, SDC4, SERPINA1, SERPINA3, SERPINE1, SERPINF1, SFTPA2, SFTPC, SFTPD, SGK1, SH3TC1, SHMT1, SIK1, SLA, SLC11A1, SLC19A2,
SLC31A2, SLC37A4, SLPI, SMCO4, SOD2, SORBS1, SPTSSA, SQOR, SRPX, SRPX2, SSBP2, ST6GAL1, STK39, STOM, SYBU, TACSTD2, TCIM, TFCP2L1, TGFBR2, TIPARP, TLE1, TLR2, TMEM204, TMEM243, TMT1A,
TNFAIP3, TNIP1, TNNC1, TNS3, TP53I3, TREM1, TRIM14, TRIM22, TSC22D3, TXNDC9, TXNIP, UGT2B28, UQCR11, VAMP8, VSIG4, VWF, WFDC2, ZBTB16, ZFAND5, ZFP36, ZFP36L2, ZNF189

Down-regulated or lower (249):
ADAMTS5, ADGRG1, AGAP1, ALDH1A2, AMIGO2, APLP1, APOA2, APOBEC3B, APOBEC3G, ARHGEF2, ARL4C, ARMCX2, ATP9A, AXL, BAG2, BEX1, BICC1, BPGM, CADM1, CALML3, CALML5, CANT1, CASP10, CCDC86, CCL2,
CCL8, CCN1, CCN6, CD44, CD8A, CDC20, CDH17, COL1A2, COL6A1, COL6A2, COL6A3, COLEC12, CRY1, CST1, CTSK, CTSZ, CX3CR1, CXCL1, CXCL11, CXCL3, CXCL6, CXCL8, CYP26B1, DCLK1, DCT,
DDX10, DEGS1, DLK1, DLX2, DOCK10, DOK5, DRAP1, DSG1, DSP, DUSP14, DUSP4, EFHD2, EGR3, EIF1AY, EMP3, ENC1, ENPP1, ESR1, FGF13, FHL2, FKBP11, FMOD, FOSL1, FOXF2, FST,
FZD10, GCLM, GDF15, GEM, GJA1, GLRB, GLS, GNG11, GPM6A, GPNMB, GREM1, GSTM3, HAS2, HEPH, HLA-DQA1, HMGA1, HMOX1, HNMT, HOXB7, HOXC10, HOXC6, HSPA1A, HSPB8, ID2, ID4,
IER3, IFI44, IFI44L, IFI6, IGFBP3, IGFBP5, IL11, IL2RB, ITGB7, ITM2A, ITPRID2, JAM3, JCHAIN, KCND3, KCNJ2, KDM5D, KLRK1, KRT1, KRT16, KRT23, LEF1, LGALS1, LGR4, LGR5, LIF,
LPAR6, LPXN, LY6D, LYPD1, LYPD3, MAF, MAGEA1, MAGEA12, MAGEA3, MAGEA4, MAGEA6, MAMLD1, MARCKSL1, MATN2, MID1, MLLT11, MLLT3, MMP10, MMP12, MMP7, MPPED2, MSX1, MX1, MYBL1, NAP1L3,
NAV3, NCALD, NEFH, NELL2, NFASC, NOVA1, NPTX1, NR0B1, NRG1, NTRK2, NTS, NVL, OLFM4, PAX6, PCSK1, PDGFA, PDGFRA, PDLIM4, PDZRN3, PEG3, PERP, PGAM1, PKP1, PLA2G7, PLK2,
PNMA8A, POLG2, PRAME, PROM1, PRSS23, PTBP2, PTCH1, PTGS2, PTN, PTP4A2, PTPRN2, QPCT, QPRT, RAP1GAP, RGS3, RND3, RPS4Y1, RUNX3, SACS, SATB2, SCG5, SCGB1D2, SCGB2A1, SCGB2A2, SCN3A,
SERPINE2, SFRP1, SH2B3, SHISAL1, SLC14A1, SLC16A6, SLC25A14, SLC7A11, SMAD3, SOX4, SOX9, SPON2, SQSTM1, SRC, SSH1, SST, STC1, STK26, STK32B, SV2A, SYNJ2, TAC1, TARP, TBX3, TFF1,
TFF3, TGFBI, TM4SF1, TM4SF20, TMEM158, TNC, TNFRSF11B, TNFRSF21, TOX3, TPBG, TRIB2, TRPV2, TUBB2B, TWF1, TYMS, UCHL1, VAMP1, VCAM1, VEGFA, VTCN1, WIF1, WNT5A, XCL1, ZIC1
